Organism: Homo sapiens
Source: Harmonizome dataset LINCS L1000 CMAP Signatures of Differentially Expressed Genes for Small Molecules
Set type: small molecule perturbation
Association: gene-small molecule associations by differential expression of gene following small molecule perturbation
Measurement: gene expression by L1000 assay

Increased expression (91):
1060P11.3, AARS1, ABAT, ADAMDEC1, ADM, AKR1C3, ALDH1A1, ANK2, ANXA2, ARHGEF2, ASNS, ATP6V1D, AUH, BHLHE40, BTG1, CALML4, CAPN2, CARS1, CCNG2, CDK2AP2, CEBPB, CEBPG, COCH, COG5, COL3A1,
CTH, CXCL9, DARS1, DDIT3, DDIT4, DIPK1A, DNAJB9, DUSP1, EPB41L3, FIS1, FKBP11, GARS1, GATA3, H1-0, H4C3, HEPH, HERPUD1, HSPA13, IFRD1, IGHM, IRS2, KLF9, KRT15, LGR5, LUM,
MARS1, MKNK1, MMP12, MTFR1, MTSS1, N4BP2L2, NEAT1, NFIL3, NIBAN1, NUPR1, PCK2, PCP4, PDE4DIP, POLD4, POSTN, PRAME, PSAT1, PSD3, RARRES1, RFX5, RNASE4, SEL1L, SLC2A3, SLC35A3, STC2,
SULF1, TARS1, TFF3, TLR4, TMEM135, TPD52L1, TRIB3, TRIM2, TRMT11, TSPYL5, TTN, VEGFA, WARS1, XBP1, XPOT, ZEB2

Decreased expression (67):
NCALD, NR2F1, PLAT, LPL, ID4, LOC100505650, LYPD1, CSRP1, ZYX, CD47, SST, ID3, UBE2S, ID1, STX1A, SPRY4, PWP1, FAM107A, PODXL, BLTP2, ASRGL1, KLK10, FOSB, RNF167, ZC3HAV1,
ITGA6, BEX3, SLPI, SOX4, NCAN, KCTD12, TCIM, FABP4, CCNE2, VGLL4, ATP6V0B, TFPI2, MMP11, LAPTM4B, KLK8, PRG2, TGFB1, LPCAT1, TM4SF1, LOC283683, ADGRG6, GPM6A, MX2, MGLL, HEY1,
FXYD6, PTGS1, CLDN5, SPON1, KLHDC8A, SCGB2A1, PLK1, MMP7, CD93, KLK11, CLC, TUBA4A, COPS7A, FLNA, TFPI, FABP5, CDC42

Gene set: BRD-K33272502_DG-041_A673_6.0_h_40.0_um
